Organism: Mus musculus
Source: Enrichr library RNAseq Automatic GEO Signatures Mouse
Set type: genes differentially expressed between conditions of a GEO RNA-seq study

Up-regulated or higher (250):
Rnf125, Plcl1, Sorbs2, Skint8, Atxn3, Lrrc8b, Garnl3, Gm10156, Gm5316, Adamts5, Gm21811, Prickle2, G2e3, A4galt, Phf24, Mt2, Mcf2l, Resf1, Tmod2, Mphosph10, Col8a1, Wnt16, Zfyve16, Prex2, Dapp1,
Lox, Zfp329, Rbm12b1, Fpgt, Slc19a1, Gm10297, Adamts3, Gm3604, Gbp7, Lig4, Bhlhb9, Swt1, Mki67, Gm44578, Gen1, Spr-ps1, Sclt1, Enpp6, Prkd3, BC017158, Bicd1, Plcb1, Fam111a, Map3k6, Zfp40,
Cabp1, Zfp74, Galnt5, Zfp457, Tmem82, Il1rl2, Glrb, Rsl1, Fam107a, Mid2, Cask, Etv1, Trim30a, Sulf1, Pln, Glt8d1, Syne2, Nhs, Gclc, D430041D05Rik, Tbc1d1, Cdkl3, Ackr1, Amy1, Slc4a8,
Vwa3a, GM10800, Dgke, 4921513D11RIK, Col22a1, Gpcpd1, Cpxm2, Zbed6, Itgbl1, Gsdme, Zfp101, Cast, Lpcat1, Gm10182, B3gnt8, Cdh2, Btbd8, Trim34a, Ifit2, Map2, Scn7a, Abcg2, Ccn4, Slc5a3, Gm37515,
Itga1, S2bpcox16, AI607873, Ctla2b, Pamr1, Nae1, Dnai4, Gpm6b, Hecw2, Zbtb33, Ifi205, Col1a2, Bcap29, Zfp81, Hint3, Uimc1, Gm5141, Gm15387, Umad1, Angptl7, Plscr1, A430033K04Rik, Hdac9, Rbm41, Slc60a1,
Opcml, Scel, Dock6, Amd2, Thsd7a, Adamtsl3, Far2, Eda2r, Fam117b, Cdk2ap1rt, Mylk4, Gm28043, Egr1, Cebpg, Acss3, Angptl1, Alms1, Bnip5, Rbms3, Zfp992, Col11a1, Gm37240, Gm5641, Gm42715, Gas2l3,
Aph1b, Rad1, Pcdhga3, Zbtb16, Upb1, Gm28042, Ttf1, Zfp825, Postn, Rhobtb3, Cpne5, Zfp606, Gm4353, Atp8a1, Dusp12, Sorcs1, Tnmd, H2ac18, Abhd18, Fut8, Igfn1, Dnttip2, Jrkl, Kirrel3, Luc7l,
Slc18a2, Map3k20, Gvin1, Galnt15, Cep83, Poglut2, Rnf152, 4930522L14Rik, AC132444.6, Peli2, GM10040, Zfp26, Tspan8, Ccdc73, Cldn34c1, Hacd4, Pcsk5, Gm45038, Chmp4c, Cdh19, Adh1, Zfp97, Eml4, Tnfsf10, Usp54,
Nav3, Gxylt2, Slc4a4, Ppp1r1c, Naalad2, Sdc2, Nox4, Plod2, Cachd1, Sowahc, Reln, Apold1, Zfp961, Mtcp1, Chodl, Gm10557, Dgkh, Tigd4, Tmx1, Fgf7, Slc15a2, Dync2i1, Fgd4, Dnajb4, Fbxw17,
Ccdc141, Zfp52, Xdh, Tspan2, Cadm1, Abca8b, Fmo2, Cttnbp2, Drc8, B3gnt2, Mlf1, Slc43a3, Col12a1, Plppr4, Erdr1x, Plp1, Mdga2, Hectd2, Gm9830, Col11a2, Fbxw10, Hdgfl3, Zfp37, Trip6, Tmem263

Down-regulated or lower (250):
Acaca, Acot11, Actc1, Actr3b, Alg3, Ap1b1, Apol6, Arf5, Arhgap44, Armc6, Arpc3, Arsi, Asb13, Atox1, Atp9b, AW822252, Bag2, Bex3, Bltp2, Bub3, Ca7, Capza1-ps1, Ccdc106, Ccdc163, Ccdc86,
Cdc25a, Cdh22, Cers1, Chaf1a, Chlsn, Chrnd, Chsy1, Ciapin1, Ciroz, Cln6, Cnot9, Creld1, Ctdsp2-ps, Cul9, Cxxc5, Cyfip2, Dalrd3, Dcps, Ddr1, Ddx23, Ddx41, Dedd, Desi1, Dffa, Dgcr6,
Dhrs1, Doc2g, Dok5, Dtymk, Dusp18, Efcab6, Eif3h, Endou, Eno1, Entpd4, Eola1, Fads3, Fasn, Fbl-ps2, Fhl3, Fitm2, Gm10146, Gm10259, Gm12481, Gm13772, Gm14150, Gm14269, Gm15427, Gm15515, Gm1818,
Gm20708, Gm2541, Gm28035, GM28048, Gm4459, Gm45234, Gm5884, Gm5931, Gm5940, Gm7334, Gm7536, Gmnn, Gpc1, Grk2, Grtp1, Gsta4, Gstm7, Gtf2e1, Gtf2ird2, H2-Q6, Hcls1, Hdac6, Hif1an, Hmga1, Hmgn2,
Hoxd9, Hrct1, Hspa1a, Id2, Il17ra, Ilf2, Ippk, Isy1, Kansl2-ps, Ky, Lbh, Lman2, Lrrc20, Lrrc41, Mamdc2, Map2k5, Masp1, Mink1, Mlh1, Mllt1, Mmab, Moap1, Mpc1-ps, Mrpl27, Mrpl34,
Mrps18b, Myh14, Myo5b, Naa10, Naa38, Ndufs2, Nfkbib, Noc4l, Nsf, Nt5dc3, Nutf2-ps1, Odad4, Orai2, Otub1, Pard6a, Parl, Parvb, Pcca, Pcp4l1, Pcx, Pdzd7, Perm1, Pla2g4b, Pmm2, Podxl2,
Poldip2, Ppa2, Ppie, Ppp1r14b, Ppp1r9b, Pradc1, Prmt5, Prr13, Ptdss1, Ptpn11, Qpctl, Rab5c, Rabggta, Rcan1, Rfx2, Rhou, Rnf145, RP23-296K6.1, Rpl10a-ps1, Rpl14-ps1, Rpl30-ps9, Rpl32, Rpl36a-ps2, Rpl36a-ps3, Rpl37a,
Rps10, Rps15, Rps23-ps1, Rps6ka4, Rpsa-ps10, Rrp36, Rrp7a, Rtf2, Rtkn, S1pr4, Sars1, Sema4d, Sf3b3, Sf3b6, Sh3glb2, Slc25a1, Slc2a1, Slc38a12, Slc60a2a, Sln, Smim3, Snrpd2, Snrpn, Snx8, Spats2,
Spg7, Spon1, Srm, Srxn1, Stk4, Strc, Stx8, Supt7l, Tceal5, Tecrl, Timm13, Tmem129, Tmem171, Toe1, Tor1a, Tpcn1, Tppp3, Trir, Tsen54, Tsr2, Ttll11, Ttyh3, Tubb4a, Tubb6, Tubg2,
Tusc2, Uba52rt, Ubap2, Ube2ql1, Ube2z, Ubiad1, Unk, Uxt, Vhl, Vit, Vps53, Wdr1, Wdr41, Wdr54, Wdr74, Wdr81, Wdr91, Wrap53, Zbed6, Zbtb24, Zc3h7b, Zfp276, Zfp574, Zfp706, Zfp784

Gene list: Muscle Endurance Cancer-Induced Atrophy GSE134241 1
Study: GSE134241
